# Macitentan

Organism: Homo sapiens
Source: Enrichr library LINCS L1000 Chem Pert Consensus Sigs
Set type: genes differentially expressed after treatment with a drug or compound
Resource: https://maayanlab.cloud/sigcom-lincs/#/Download

Up-regulated or higher (246):
RRBP1, DDX39A, EZH2, MEST, PTP4A3, KCND3, MMP9, ASNS, C1QB, NAA15, MEX3D, BRIX1, S100A9, DUSP2, KDM5D, NUP85, MET, PTN, SKP2, OLFML2A, FBN2, MACF1, VPS45, MYC, NUCB1,
RPS6KA1, RHOA, DMPK, AR, C1S, MYBPC1, LAMA4, KRT16, LPP, TTN, TMEM259, TMEM176B, CD14, PCOLCE, PMF1, SOX11, CCDC86, TENT4A, C1QA, MMP10, GRB7, MICU2, CHST2, FKBP11, SLC2A6,
RETREG1, KIF20A, PTCH1, TNFSF10, PIM1, SIGLEC1, ARID1A, GNLY, AMDHD2, OSR2, SLCO4A1, STAP1, NAV3, GSTT1, PPIC, CP, NVL, ACIN1, RBPJ, TPM2, PDHX, MICAL3, CA12, PIAS3, HEATR1,
SLC1A3, RAD23A, PLTP, LRIG1, ICMT, TRIP6, IFITM3, LTF, FMOD, PGGHG, KIF5B, USP18, RPL10, MBP, SPON2, DES, ACTN4, ASAP3, ALDH1A1, TMEM158, IFITM2, PRPF19, CXCL13, CCL8, PLXDC1,
SERPINF1, RPA1, LY6E, PAXIP1, PCNA, ME3, SELENBP1, ALOX5AP, C2CD5, MFAP2, CNPY3, GSTA4, RERE, NXN, GABRE, RPRD2, MUC5B, IGFBP2, SLC25A11, GSDME, GRIA2, TCF4, CMTR1, TRMT1, DST,
DEGS1, KRT17, CALR, COL4A5, TOP2A, PMP22, VEGFA, B4GALT3, ADORA2B, EIF4G1, SELENOP, POLE2, TRIO, SUGP2, BRD4, TGM2, WIZ, SLN, SRRM2, NT5DC2, MLPH, CHI3L1, ACACA, ITGB2, PI4KA,
DENND4B, ACADVL, SFTPA2, TIMM22, LGALS8, MCOLN1, TLN1, GANAB, SPON1, LMNB2, ALDH3A2, TNC, FRS2, SETBP1, HMG20B, TSKU, VSIG4, KLHL41, FAM3C, OGDH, BCAT2, MKNK1, TDO2, HOXB2, MCM3,
SMTN, NAPA, SERPING1, PLA2G7, CD320, GABBR1, SNRNP70, EPHB3, OXA1L, DCLK1, ADGRL3, BCL6, AKT1, FASN, CD81, TTC38, A2M, UBAP2L, RXRA, SLC4A2, RHOH, GNA11, CREG1, ACSL1, GCLC,
MCM6, EMX2, MMP14, CD163, DDX11, WT1, COLEC12, KANK2, ASS1, TUBB, KCNMB1, PYGL, ADAMTS5, ENPP2, COL4A2, FLNC, TSPAN9, FCER1G, GSAP, CHRNA1, APOD, SFTPB, STAB1, MED24, ELP1,
EML3, PLCB3, RAMP1, SMURF1, FIS1, KDELR1, SLC6A8, HOXA10, SLIT2, MAN1C1, MAPKAPK2, NES, MAGED1, PRF1, RNASE1, GZMA, FCGBP, STAT6, PSMD3, RBFOX2, PXN

Down-regulated or lower (241):
ABHD5 ACP1 ACTA2 ADD3 ADGRG6 ADIRF AFP AGL AHCY ALB ALCAM ALDOA ANXA1 ANXA3 ANXA5 AOX1 AREG ARFGEF1 ARL6IP1 ASCL1 ASRGL1 ATF3 ATIC ATP6V0B ATP6V1H
ATRAID AXL AZIN1 BAMBI BCAS2 BEX1 BEX4 BHLHE41 BIRC3 BRD7 C7 CAB39 CADM1 CARMIL1 CBFB CCN1 CCN2 CCNG1 CCNH CD200 CD52 CDH1 CDH2 CDKN1A CDKN1B
CEACAM6 CKS2 CLDN10 COL14A1 COL2A1 COL4A3 COLEC11 COMMD8 COX7B CPE CRIP1 CRISP3 CSGALNACT1 CTNNAL1 CXCL12 CXCL2 CXCL8 CYP4B1 DACH1 DDX42 DEFB1 DHCR24 DHRS2 DKK3 DLK1
DNAJB4 DNAJC15 DNAJC6 DPYSL2 DSG2 DUSP3 EAPP EBAG9 EIF2S1 EIF5 EIF5A ELF1 EPCAM ERAP2 ERG EVI2A FABP4 FABP7 FAM111A FAM171A1 FGF13 FKBP1B FOLR1 FOSB FZD6
G0S2 GATM GCA GNG11 GNG5 GOLT1B GRAMD1C GREM1 GSTM3 HAT1 HDAC9 HSBP1 HSPA6 HSPA8 HSPD1 HSPH1 IARS2 ICAM2 ID1 ID3 IFT20 ITGB1BP1 KCNJ16 KIF5C KLF2
KRT19 KYNU LCN2 LEFTY1 LMO2 LY75 LYPLA1 MAL MAP1LC3B MARCKS MBD2 MBNL1 METRN MFAP3L MGAM MICB MKNK2 MMD MOK MPO MRPL18 MRPL33 MSMO1 MT1E MT1F
MT1H MT1HL1 MYB NDUFB5 NEBL NGRN NMI NMRK1 NPTX2 NT5E NUP93 OLFM4 PADI2 PAH PCSK1N PCTP PDCD4 PEG3 PHLDA1 PIGP PIP4K2C PLLP PLPBP PLSCR1 PMAIP1
POLR2K PPP1R3C PPP3CA PRKACB PRKAR2B PRKCH PRKD3 PROM1 PSMA6 PSME1 RAB11FIP1 RAB21 RAP1B RAP1GAP2 RASA4 RCN1 REEP5 ROBO1 RRAGD RRS1 S100P SCD SERINC3 SERPINE2 SGCE
SH3YL1 SHOC2 SKAP2 SLC35E3 SLC38A2 SMNDC1 SNAPC1 SNRPG SORL1 SP100 SPARC SPINT2 SPRR3 SRPRB STAR STC1 SURF1 TBL1XR1 TBPL1 TCEAL2 TFPI TFPI2 TGFA THBS1 TIMM10
TM4SF1 TOB1 TOMM34 TOX TSNAX TSPYL5 TXNDC9 TYRP1 UBE2E3 UBE2V2 UGT2B28 VAMP8 VAV3 VCAN VPS35 YWHAZ
